Organism: Homo sapiens
Source: Enrichr library LINCS L1000 Chem Pert
Set type: genes differentially expressed after treatment with a drug or compound
Resource: https://clue.io/

Up-regulated or higher (111):
ABCA4 ABCC6 ABCF2 ACVR1 ADCY2 ADH5 ANO10 AP2S1 AP3S2 APC APC2 APEH ATP2B3 B9D2 BIRC2 BRAP BTF3P11 C11orf71 C19orf53 C2CD5 C5 CAPN10 CASP10 CBLL1 CCDC144A
CCL25 CCNB2 CCNG2 CD300A CD44 CDC25B CDC42EP1 CDH3 CEP104 CEP72 CEP76 CH25H CHRNA9 CKB CLCNKB COL4A3 COLQ CPD DBH DBP DCAF11 DDX31 ECH1 ECHDC2 EIF3M
ERAL1 FBXL12 FCGR3B FLJ42627 GABBR2 GAPDH GHR GP6 GPATCH1 GPHN GRIK1 GRN GTF2H3 GYPA HCRT HDAC6 HNRNPA3 HS3ST3A1 ICAM1 IFT122 ITPR1 JUN LAMA2 MAP2K2 MNAT1
MTMR7 NBR1 NCR3 NKAPD1 NMT1 NOS3 NPHP4 NRP2 NUP93 OGFRL1 PAX4 PDK3 PLCE1 PLP1 PLS1 PPARG PPFIBP2 PPIL2 PRCP PSMB8 RAP1GAP REX1BD RHOV RNH1 SLC25A46
SLC27A3 SLC5A6 ST8SIA3 STIMATE SUB1 TANK TCP11L1 TLCD3A TNFRSF11B TRIM13 UBE2C

Down-regulated or lower (48):
- KIAA0586 (KIAA0586)
- EVI5 (ecotropic viral integration site 5)
- GP2 (glycoprotein 2)
- MYO1F (myosin IF)
- CACNA1I (calcium voltage-gated channel subunit alpha1 I)
- EAPP (E2F associated phosphoprotein)
- CDK13 (cyclin dependent kinase 13)
- APOA1 (apolipoprotein A1)
- CHI3L1 (chitinase 3 like 1)
- HSPA13 (heat shock protein family A (Hsp70) member 13)
- KIF14 (kinesin family member 14)
- FZD7 (frizzled class receptor 7)
- AHCYL2 (adenosylhomocysteinase like 2)
- DLK2 (delta like non-canonical Notch ligand 2)
- PTMA (prothymosin alpha)
- ADCK2 (aarF domain containing kinase 2)
- FKBP4 (FKBP prolyl isomerase 4)
- PTPRF (protein tyrosine phosphatase receptor type F)
- ADI1 (acireductone dioxygenase 1)
- DNAJC1 (DnaJ heat shock protein family (Hsp40) member C1)
- BCAT1 (branched chain amino acid transaminase 1)
- GTF2E2 (general transcription factor IIE subunit 2)
- ZNF329 (zinc finger protein 329)
- ARL2BP (ARF like GTPase 2 binding protein)
- LAMA3 (laminin subunit alpha 3)
- EED (embryonic ectoderm development)
- ALDH3B1 (aldehyde dehydrogenase 3 family member B1)
- NRG1 (neuregulin 1)
- EID1 (EP300 interacting inhibitor of differentiation 1)
- KCNK7 (potassium two pore domain channel subfamily K member 7)
- XBP1 (X-box binding protein 1)
- ADAMTS2 (ADAM metallopeptidase with thrombospondin type 1 motif 2)
- PPP2R5D (protein phosphatase 2 regulatory subunit B'delta)
- GYG2 (glycogenin 2)
- AJAP1 (adherens junctions associated protein 1)
- PLEKHH3 (pleckstrin homology, MyTH4 and FERM domain containing H3)
- CBS (cystathionine beta-synthase)
- CCND3 (cyclin D3)
- CAPRIN1 (cell cycle associated protein 1)
- CMPK1 (cytidine/uridine monophosphate kinase 1)
- AGPAT4 (1-acylglycerol-3-phosphate O-acyltransferase 4)
- CADM4 (cell adhesion molecule 4)
- EGFR (epidermal growth factor receptor)
- MELK (maternal embryonic leucine zipper kinase)
- DAXX (death domain associated protein)
- INPP1 (inositol polyphosphate-1-phosphatase)
- STAT5B (signal transducer and activator of transcription 5B)
- CALCRL (calcitonin receptor like receptor)

Set: CPC008 A549 6H-vu0410183-2-10.0
